Organism: Homo sapiens
Source: CM4AI KOLF21J CRISPRi Gene Perturbation Atlas, Harmonizome

Up-regulated genes (240):
EPHB1, CSNK2A2IP, HJURP, ASCL5, AFG2A, EPHA5, PTCD3, GALR3, UTS2B, CD86, LPO, ITGB7, ATP13A4, IGFL2, SPEGNB, FXYD2, BEST1, MSANTD5, LARS1, CLEC3A, OR1B1, POLR3G, CMPK2, QRFP, NTRK1,
DOK7, MEIOB, FOXI2, TGFB3, LRRC17, BGN, EQTN, DIO1, GPR35, OR9Q1, IRF5, AKR1C2, TMEM115, HCK, KLHL31, CPB2, ASCL2, TXNDC17, SPINK1, ROM1, DAPL1, CCNP, CBY2, HPF1, TRPM1,
VASN, DYTN, PTPRO, PROP1, HMGCS2, ARMC6, FAM216B, PLB1, SPINK9, GCGR, CDK5, FCGBP, ADH4, OR52N2, PRR13, LRRC73, NR1I3, PRR22, ZXDB, GARIN6, TMEM52B, SAMD15, CLDN14, STRIT1, CH25H,
TSHZ1, PLS3, SIAH3, SLC22A13, ESPNL, SLC22A16, TEX55, ANKRD62, FAM167A, BRDT, KCNN3, FGD2, PNCK, MYO16, ELAVL2, DUSP8, CDHR3, RASAL2, YPEL3, CDKN2B, C10orf105, MBTPS2, SYNCRIP, LRRC24, IKZF3,
PYROXD1, HKDC1, EMID1, PSTPIP1, ICAM5, WNT7B, SPINK13, WNT8A, SLC12A3, OSGIN1, SIN3A, ROPN1B, PPP1R3A, ANKRD34A, SLCO2A1, PCDHB13, OTOF, BBS5, DCST1, DYNAP, SULT2A1, PNMA6F, SLC34A2, RMDN1, ECM1,
CD79A, GP1BB, LRTM3, KNL1, ADH7, SLURP2, B3GNT3, KCNK13, TUBB1, ADRA2B, CYLD, ALK, IL10RA, PSCA, RHCE, SMIM17, TBX3, IL1A, PIGQ, RC3H1, RFX4, GPR150, C11orf52, ITIH6, CYP2F1,
SERPINB8, CEND1, CCNB3, METTL25B, TEX46, ADAM12, LANCL3, OPRM1, NPIPB4, SHOX, KIF12, TP63, ACTR3C, SERPINA5, ASTL, TEX35, CNTNAP4, TGM5, WNT4, KMO, ADAT3, GATB, LRRTM2, LRTM2, SNX13,
ATP2A3, SLC13A3, MS4A4A, CPLANE2, OCSTAMP, C8orf48, PCDHB10, BHLHA15, B3GALT2, PFDN6, ALPG, PCDHB1, AK4, PRMT7, SNX27, FCRLB, ADAD2, CD34, PSKH2, SLF2, SAMD4A, CHRNB4, PCDHAC2, GPR151, KAZALD1,
CAPN9, OR1C1, MYOCD, TMEM45B, ITIH4, IL17B, GBP6, PACSIN1, OR4D9, MED13L, TP53TG5, TAC1, SLC35B1, SLC22A25, GCNA, CA8, C2orf78, ORM2, GINM1, THSD1, PIGL, TRIM35, MAP1A, TOMM20L, MAP10,
OTOP1, SLC38A8, ZNF320, COPZ2, GYS2, TRO, DEFA6, MEIOSIN, MOV10L1, CTRC, TUBB8, ACP7, CRYGN, OSTN, PRR35

Silenced gene: SPAG7
